Set: CPC005 A375 6H-hydroxytacrine maleate (r,s)-10.0
Species: Homo sapiens
Database: Enrichr library LINCS L1000 Chem Pert
Set type: genes differentially expressed after treatment with a drug or compound
Resource: https://clue.io/

Up-regulated or higher (28):
- ACKR4 (atypical chemokine receptor 4)
- ADSL (adenylosuccinate lyase)
- AK2 (adenylate kinase 2)
- APOBEC3A (apolipoprotein B mRNA editing enzyme catalytic subunit 3A)
- APOBEC3B (apolipoprotein B mRNA editing enzyme catalytic subunit 3B)
- APOC4 (apolipoprotein C4)
- ASGR2 (asialoglycoprotein receptor 2)
- ASH1L (ASH1 like histone lysine methyltransferase)
- B9D1 (B9 domain containing 1)
- BEND5 (BEN domain containing 5)
- BIRC5 (baculoviral IAP repeat containing 5)
- BRCA2 (BRCA2 DNA repair associated)
- CEP76 (centrosomal protein 76)
- CLN5 (CLN5 lysosomal BMP synthase)
- COCH (cochlin)
- CYP1A2 (cytochrome P450 family 1 subfamily A member 2)
- CYP2U1 (cytochrome P450 family 2 subfamily U member 1)
- DGKE (diacylglycerol kinase epsilon)
- FBLN2 (fibulin 2)
- GLRX3 (glutaredoxin 3)
- GRK6 (G protein-coupled receptor kinase 6)
- HAX1 (HCLS1 associated protein X-1)
- HBB (hemoglobin subunit beta)
- HTR3A (5-hydroxytryptamine receptor 3A)
- ILK (integrin linked kinase)
- ISG20 (interferon stimulated exonuclease gene 20)
- NAV2 (neuron navigator 2)
- ZNF821 (zinc finger protein 821)

Down-regulated or lower (23):
- ADRA1A (adrenoceptor alpha 1A)
- ADRB3 (adrenoceptor beta 3)
- ANXA11 (annexin A11)
- APMAP (adipocyte plasma membrane associated protein)
- C6orf62 (chromosome 6 open reading frame 62)
- CIB2 (calcium and integrin binding family member 2)
- DRD3 (dopamine receptor D3)
- DTNA (dystrobrevin alpha)
- ELOVL6 (ELOVL fatty acid elongase 6)
- EXTL1 (exostosin like glycosyltransferase 1)
- GNA15 (G protein subunit alpha 15)
- HAVCR1 (hepatitis A virus cellular receptor 1)
- IGFBP1 (insulin like growth factor binding protein 1)
- KCND3 (potassium voltage-gated channel subfamily D member 3)
- LDB3 (LIM domain binding 3)
- MAST2 (microtubule associated serine/threonine kinase 2)
- NTRK2 (neurotrophic receptor tyrosine kinase 2)
- PGGT1B (protein geranylgeranyltransferase type I subunit beta)
- PLEKHJ1 (pleckstrin homology domain containing J1)
- PRDM5 (PR/SET domain 5)
- RAB4A (RAB4A, member RAS oncogene family)
- SASH3 (SAM and SH3 domain containing 3)
- TMEM230 (transmembrane protein 230)
